Organism: Homo sapiens
Source: Enrichr library LINCS L1000 Chem Pert
Set type: genes differentially expressed after treatment with a drug or compound
Resource: https://clue.io/

Up-regulated or higher (20):
- ADH5 (alcohol dehydrogenase 5 (class III), chi polypeptide)
- ALG8 (ALG8 alpha-1,3-glucosyltransferase)
- ATP7A (ATPase copper transporting alpha)
- ATXN2L (ataxin 2 like)
- C2CD5 (C2 calcium dependent domain containing 5)
- CLCNKB (chloride voltage-gated channel Kb)
- CLN8 (CLN8 transmembrane ER and ERGIC protein)
- CYP3A43 (cytochrome P450 family 3 subfamily A member 43)
- DDX60 (DExD/H-box helicase 60)
- DICER1 (dicer 1, ribonuclease III)
- ESR1 (estrogen receptor 1)
- GNL2 (G protein nucleolar 2)
- HESX1 (HESX homeobox 1)
- INVS (inversin)
- PODNL1 (podocan like 1)
- PPP1R14B (protein phosphatase 1 regulatory inhibitor subunit 14B)
- RHOV (ras homolog family member V)
- RNF34 (ring finger protein 34)
- RPA1 (replication protein A1)
- RREB1 (ras responsive element binding protein 1)

Down-regulated or lower (10):
AGPAT3, AGPAT4, ASAP2, DSG2, HCG4B, LHX1, MELK, NAXD, NOTCH1, PLSCR1

Gene list: CPC012 MCF7 6H-12k-516s-10.0
